# estradiol_mouse_hematopoietic stem cells (HSCs)_GSE52711_ligand:97

Organism: Mus musculus
Source: Enrichr library Ligand Perturbations from GEO
Set type: genes differentially expressed after treatment with a ligand
Resource: http://www.ncbi.nlm.nih.gov/geo/

Up-regulated or higher (280):
Snord3a Cox6c S100a4 Erdr1x Nutf2 Pcp4l1 Noc2l Pabpc4 C1qbp Psma7 Siva1 Rbm3 Oaz1-ps Coro2a Elavl1 Tbxas1 Chaf1a Ern1 Tpt1 Eif3i Anxa6 Gar1 Trip13 Cetn3 Ost4
Gapdh Cyb5a Krtcap2 Gp9 Lax1 Ubap2l Rps27l Mlec Sec61g Hspa8 Uchl5 Phb1 Cfl1 Ccdc38 Cox7c-ps1 Gnl3 Dtymk Taf1d Lst1 Psmd1 Ptprcap Ca2 Adgre5 Eef1d Gspt1
Malat1 Rpl36al Tuba1c Pa2g4 Pygm Arhgap6 Cenps Gng11 Psmb5 Wdr83os Rpn1 Pgk1 Lmnb1 Srrm2 Polr2l Glrx3 Aff4 Cnbp Gria3 BC005685 Atp5f1b Ppm1g Lsm6 Hnrnpd Snap23
Ndufa5 Nedd8 Gbp11 Ide Pdia6 Dnajc9 Nrgn Tuba1b Cdc6 Tnip3 Bace2 Ostc Rbbp7 Gm5177 Eef1g Gm5523 Atp5mc1 Chlsn Phxr1 Nedd9 Srsf6 Rps29 Dut Alg8 Cox5b
Nme2 Sec61b G530012D18Rik Eef1a1 Ppia Fads3 Psmc4 Ndufa12 Mela Hnrnpdl Cysltr2 Hspd1 Pmf1 Snord14e Clnk Pcna Thbs1 Lig1 Rsl24d1 Myl10 Ap2s1 Cox6a1 Ssr4 Hmgn2 Fubp1
Banf1 Psmb4 Itgam Clspn Jdp2 Erh Psme3 Cox6b1 Gbp4 Ncbp3 Coxfa4 E2f1 Ybx3 Fyb2 Mif Cct3 Itgae Spcs3 Fmnl2 Ndufb6 Nfil3 Coro1a Snord14d Rab1b Haspin
Paics Acox1 Tyms Snora7a Gpx1 Fkbp2 5730408K05Rik Gm12070 H2az1 Dusp6 Orc6 Tmem109 Stmn1 Sumo3 Pim1 Gm10481 Prdx4 Bex3 Gpx3 Extl3 Tk1 Eif4a1 Rplp1 Selp Atp5f1e
Egfl7 Sugp2 Adrb2 Snrpa1 Ncapd2 Snora33 Snrpd2 Tap2 Mcm6 Fbl Ptges3 Txn1 D8Ertd738e Rps26 Slc13a2 Bkgd Nme1 Rtn3 Nop56 Trpc6 Gbp9 Snhg5 Tex2 Ndufa2 Hnrnpa2b1
D030028M11Rik Ptp4a3 Ccnb2 Rasa4 Hmga1b Rexo2 Selenow Slc25a5 Basp1 Bmal1 Nap1l1 Gm10653 Cks1b Hnrnph1 Hint1 Fut8 Dctpp1 Ywhae Abcg3 Cebpa Gucy1a1 Topbp1 Ttpa Pebp1 Slc25a3
Mthfd1l Park7 Pold1 Ppp2r2b U2af2 Atp5mj Vegfa Ldha Pnp Hdgf Nop10 Cdk4 Lage3 Hirip3 Slc16a12 Psme2 Cops3 Nhp2 Hnrnpu Rps2 Atp5mf Rps12 Tfdp1 Serbp1 Fads2
Hpf1 Uhrf1 Ssr1 Wdhd1 Cbx5 Srsf2 Chad Ranbp1 Xpo1 Creb5 Atp5mc3 Vdac1 Srrt Hsp90aa1 Srm Micos10 Znrf1 Psmb9 Actr3 Bhlhe40 Hnrnpab Atp5me Stt3a Psma4 Col1a2
Hspe1 Gbp6 Pycard Gm6682 Gtf2h5

Down-regulated or lower (320):
0610039K10Rik 4930515G01Rik Zfp729a Abr Acyp1 Adgrg1 Alas1 Angpt1 Apoe Arid1b Art4 Atp6v1e1 AW112010 BC028528 Bcl9 Bgn Bnip3l Capza1 Cat Ccdc50 Ccnd2 Cd164 Cd24a Cd27 Cd34
Cd44 Cd52 Cd81 Cdk6 Cdkn1b Cited2 Clec2d Clic1 Clk1 Cmas Cmtm7 Cnn2 Copg2 Cpne2 Crebbp Creg1 Crip1 Csnk1d Csnk1e Ctdsp2 Ctla2a Ctla2b Ctsd Rtl8a Dach1
Dapp1 Dazap2 Dctn4 Ddah2 Dkkl1 Dpf2 Dtx3 Dusp1 Dynlt1a Eef2 Egr1 Eif2a Eif3e Eif3k Eif4ebp2 Elf1 Elovl1 Enpp5 Erbin Erg Erich1 Etv3 Etv6 Eya2 F2r
Fam107b Fam53b Fbrs Fcer1g Fli1 Foxj2 Foxo3 Foxp1 Galnt6 Gata2 Gcnt2 Gfi1b Gimap6 Glmp Glul Gm2a Supt4b Gvin2 Gm5111 Gvin-ps3 Gvin4 Gp5 Grina Grn Gstm1
Gstm3 Gstm5 Gstt2 Gtf2i Gvin1 H1f1 H1f2 H1f4 H1f5 H2-Aa H2-L H2-T23 H2ac15 H2ac21 H2ac25 H2ac4 H2ac6 H2ac7 H2bc14 H2bc21 H2bc6 H2bc7 H2bc8 H2bc9 H3f3b
H3c10 H3c11 H3c2 H3c3 H3c4 H3c7 H4c1 H4c14 H4c16 H4c2 H4c3 H4c4 H4c8 H4c9 Hadh Hba-a1 Hbb-b1 Hbb-bt H2ac10 H2ac23 HIST1H2AP H2bc23 H4c18 H2ac18 H2ac19
H3c13 H3c14 Hscb Ier2 Ier3 Ifi203 Ifi27 Ifi44 Ifnar2 Insig1 Iqgap2 Irf2bp2 Irgm1 Irgm2 Itga2b Jun Kctd1 Kdm5b Khk Kit Klhl24 Klk8 Kmt2a Krt18 Lamp2
Laptm4a Lat Lgals9 Lmo2 Lrch4 Ltb Ly6e Ly6a Lyz2 Maged1 Map1lc3b Mc5r Mdc1 Mdga1 Mir21a Ifi211 Mpl Mpo Msi2 Muc13 Myb Myc Myct1 Myl12b Naca
Nceh1 Ncoa4 Ndrg1 Ndufa6 Nfe2 Ngp Ninj1 Nipsnap2 Nkg7 Nop53 Otub1 Paip2 Pbx1 Pdcd4 Pdk2 Pdlim1 Pdzk1ip1 Pf4 Pfdn5 Pigt Pisd-ps3 Plcb2 Plek Plxnc1 Pnrc1
Prkacb Prtn3 Ptpn7 Rab10 Rab37 Rabac1 Ramp1 Rbm38 Rbp1 Rbpms Rcn3 Rela Rgs10 Ripor2 Rmrp Rn7sk Rnase6 Rnasek Rnf114 Rnf125 Rnf144a Rnu2-10 Snord3b4 Rny3 Rpl19
Rpl9 Rprl1 Rprl2 Rprl3 Rps19 Rps5 Rps9 Rsrp1 Rsu1 Runx3 S100a11 S100a8 S100a9 Scarna13 Scarna17 Scd2 Sdcbp Selenop Septin9 Serinc3 Serpinf1 Shisa5 Sirpa Slc22a3 Slc35c1
Slc44a2 Slc48a1 Slc68a1 Smim24 Smpdl3a Snora23 Snord118 Snord32a Snord49b Sox4 Spn Srebf2 Stat1 Sumo1 Tacstd2 Tagap1 Tal1 Tceal8 Tcf4 Tcn2 Terc Tes Tfr2 Tgtp1 Tmbim6
Tmem11 Tmem127 Tmsb10 Tnfrsf13c Trim47 Trp53inp1 Tuba4a Tuba8 Txnip Uap1l1 Ube2i Vat1 Vezf1 Wbp2 Ypel3 Zfp36 Zfp36l2 Zfp706 Zfpm1 Zyx

Study: GSE52711
